Gene set: CPC014 VCAP 24H-hy-10518-10.0
Species: Homo sapiens
Database: Enrichr library LINCS L1000 Chem Pert
Set type: genes differentially expressed after treatment with a drug or compound
Resource: https://clue.io/

Up-regulated or higher (152):
ATP6V0E1, ERBIN, EDEM3, VARS1, TP53BP1, LOX, CALR, XPNPEP2, ADRA2C, KAT6A, IQGAP1, GDF10, REG1A, CEACAM5, ACAA2, CCND3, BTN1A1, ABCC9, CLEC4A, NRSN2, RBCK1, IL12A, CASP1, IL16, PPP2R5B,
INHBE, DDX28, VWA7, UCP3, PDE4DIP, GOLGA1, CAMSAP1, CCDC6, ESR1, BAHCC1, QTRT2, CILP, PTPRCAP, SLC35F2, CTNNA2, CCT6A, DPP3, CBFA2T2, ITGA5, HSPG2, AKIRIN2-AS1, ABCA1, DLEC1, TANC2, EMC7,
ELAVL1, BBIP1, AOC1, ANXA2P2, EPS15, SPAG7, XRCC2, IL6ST, HBB, CDR2, CYP2A6, DAZAP2, DNAI2, CACNG4, ECI2, NPC2, LLPH, ZNF329, F8, CALU, PNKP, CFDP1, CRBN, ARID4B, ADRA2A,
CUL5, PGRMC1, CDC25B, GLI2, ELL, PRKCI, NPY, PROM1, CEP104, NPAS2, CUL9, CNIH4, CACNG5, LIMCH1, ING1, NPR3, C4BPB, NABP1, DOCK6, EBF2, CCDC22, B4GALT4, HNRNPA3, PIGH, DVL1,
GYG2, TAF4, RTN3, TBC1D9, ANXA2P1, RBPMS, TCF12, AQP1, CEP72, HOXB8, ANKRA2, HTR3A, FAM182B, AURKA, RALA, FBXW4, BFSP1, RASA3, DCAF11, BTD, RAD50, ATP2B1, AMPD1, LSM14A, NPFFR1,
LOXL2, AKR1A1, WSB1, SERPINA6, MPIG6B, WFDC8, CCKAR, LMO4, KCNS3, CAMK2B, B4GALT7, BICD2, PNLIPRP2, GNAT1, HTR5A, ITPR1, GUCA1A, HDC, NPR2, CTRB2, ALOX5AP, CAV1, TNFAIP8, MCFD2, ZFAND5,
ADAMTS8, ITGA6

Down-regulated or lower (221):
ABCA12 ABCB6 ABCC1 ABHD2 ABI2 ABI3BP ACOT7 ACOX1 ACSL3 ADD2 ADD3 AGBL3 AKT3 ALDH4A1 ALG12 AMH ANKRD49 ANXA2P3 AP3S2 APBA2 APOBEC1 APOBR APOC4 APOOL AQP4
AQP5 ARF1 ART3 ASPHD1 ATM BABAM2 BAD BAX BLCAP BRD3 C19orf53 C6 C9 CACYBP CADM3 CADM4 CALD1 CALHM2 CALM1 CALM3 CAMKK2 CAPRIN2 CAPZB CASP3 CAV3
CBLL1 CCDC88A CCKBR CCL5 CCR4 CCR9 CCT5 CD33 CD3E CD47 CD86 CDC14A CDC25A CDC45 CDX4 CEP43 CEP68 CETN3 CHIC2 CHRNE CINP CLCN6 CLIC4 CLUL1 CMA1
CNGA1 CNGB1 COG7 COL6A1 COPZ2 CORO1A CPNE1 CPSF7 CR2 CRY2 CSNK1G1 CTNS CTSD CYP1A1 CYP2A7P1 CYP2W1 DCAF7 DCK DCTN1 DDR1 DDX43 DKK1 DLK2 DMRT1 DNAJC13
DOT1L DUSP7 EFNB3 EGR1 EIF1 EIF2S3 ELAVL1 EMC9 EML3 ERBB2 ETV5 EVA1B FAM163A FAM50A FANCI FASTKD2 FBN1 FBN2 FBXL5 FBXO11 FBXO21 FCER1G FCGR2C FCGRT FCMR
FERMT2 FGF9 FH FHL1 FLJ11292 FN1 FN3K FNDC3A FPR1 FZD7 G6PC2 GALNT6 GALR3 GAR1 GATA3 GFI1 GGTLC1 GJB3 GLOD4 GLP1R GNRHR GOLPH3L GP9 GPR161 GPRC5B
GRB14 GRIK3 GRIN1 GRN GTF3C1 GTF3C3 GUF1 GYS1 H2AC15 H2BC8 HAO1 HAUS6 HIGD1A HILPDA HNRNPH2 HNRNPL HOXD10 HPN HPRT1 HR44 ICA1 IFNA21 IL17RC ILRUN JADE2
KDM5A KEAP1 KIAA0485 LINC01565 LYRM1 MBNL2 MICOS10P1 MINDY1 MISP MNAT1 MTF2 NFKB2 NIBAN1 NRIP1 OXCT1 PIGB PRKACA PYGL QTMAN RAB27A RACK1 RPL39L RRP8 SCGB2A2 SDHAF3
SGF29 SLC19A1 SLC25A46 SLITRK2 SMC1A SPTAN1 SRC STXBP2 TADA3 TBP TIMM17B TLR4 TMEM243 TMEM259 TMEM260 TNFRSF21 TPD52L2 TRIB1 TXNDC9 WDTC1 ZMYM2
